Organism: Homo sapiens
Source: Harmonizome dataset CMAP Signatures of Differentially Expressed Genes for Small Molecules
Set type: small molecule perturbation
Association: gene-small molecule associations by differential expression of gene following small molecule perturbation
Measurement: gene expression by microarray

Increased expression (100):
- ABCA7 (ATP binding cassette subfamily A member 7)
- ADA2 (adenosine deaminase 2)
- ADORA1 (adenosine A1 receptor)
- ANGPTL2 (angiopoietin like 2)
- ANK2 (ankyrin 2)
- ANK3 (ankyrin 3)
- AP3S2 (adaptor related protein complex 3 subunit sigma 2)
- ARHGEF15 (Rho guanine nucleotide exchange factor 15)
- ARID4B (AT-rich interaction domain 4B)
- ATP6V0A1 (ATPase H+ transporting V0 subunit a1)
- ATXN2L (ataxin 2 like)
- BICDL1 (BICD family like cargo adaptor 1)
- BMERB1 (bMERB domain containing 1)
- C11orf16 (chromosome 11 open reading frame 16)
- CACNA2D1 (calcium voltage-gated channel auxiliary subunit alpha2delta 1)
- CARD10 (caspase recruitment domain family member 10)
- CD59 (CD59 molecule (CD59 blood group))
- CDC42BPA (CDC42 binding protein kinase alpha)
- CDS2 (CDP-diacylglycerol synthase 2)
- CLCN4 (Cl-/H+ antiporter 4)
- CLCN7 (Cl-/H+ antiporter 7)
- CLEC4A (C-type lectin domain family 4 member A)
- COX6A2 (cytochrome c oxidase subunit 6A2)
- CTSZ (cathepsin Z)
- DHX34 (DExH-box helicase 34)
- EFNA3 (ephrin A3)
- EPN2 (epsin 2)
- EZH1 (enhancer of zeste 1 polycomb repressive complex 2 subunit)
- FPR2 (formyl peptide receptor 2)
- FRMPD1 (FERM and PDZ domain containing 1)
- GAL (galanin and GMAP prepropeptide)
- H2BC17 (H2B clustered histone 17)
- HMG20B (high mobility group 20B)
- HRAS (HRas proto-oncogene, GTPase)
- IGFBP2 (insulin like growth factor binding protein 2)
- IGFBP4 (insulin like growth factor binding protein 4)
- IGHMBP2 (immunoglobulin mu DNA binding protein 2)
- KIAA0040 (KIAA0040)
- KIFC3 (kinesin family member C3)
- LOX (lysyl oxidase)
- LRCH4 (leucine rich repeats and calponin homology domain containing 4)
- LRP5 (LDL receptor related protein 5)
- LRRC41 (leucine rich repeat containing 41)
- MAP4K1 (mitogen-activated protein kinase kinase kinase kinase 1)
- MC2R (melanocortin 2 receptor)
- MEAK7 (MTOR associated protein MEAK7)
- MFGE8 (milk fat globule EGF and factor V/VIII domain containing)
- MLXIP (MLX interacting protein)
- MMP14 (matrix metallopeptidase 14)
- MMP3 (matrix metallopeptidase 3)
- MRPS12 (mitochondrial ribosomal protein S12)
- MTARC1 (mitochondrial amidoxime reducing component 1)
- NUP188 (nucleoporin 188)
- NYX (nyctalopin)
- PCDH17 (protocadherin 17)
- PHF7 (PHD finger protein 7)
- PIGQ (phosphatidylinositol glycan anchor biosynthesis class Q)
- PLA2G6 (phospholipase A2 group VI)
- PLEKHO1 (pleckstrin homology domain containing O1)
- PLSCR3 (phospholipid scramblase 3)
- PPP2R5B (protein phosphatase 2 regulatory subunit B'beta)
- PPP4R4 (protein phosphatase 4 regulatory subunit 4)
- PRDX2 (peroxiredoxin 2)
- PRKCQ (protein kinase C theta)
- PTEN (phosphatase and tensin homolog)
- PTPN11 (protein tyrosine phosphatase non-receptor type 11)
- PTPRF (protein tyrosine phosphatase receptor type F)
- PTPRN2 (protein tyrosine phosphatase receptor type N2)
- RBFA (ribosome binding factor A)
- RGS10 (regulator of G protein signaling 10)
- RNF17 (ring finger protein 17)
- RPL7 (ribosomal protein L7)
- RTEL1 (regulator of telomere elongation helicase 1)
- SEC61A2 (SEC61 translocon subunit alpha 2)
- SERPINB13 (serpin family B member 13)
- SLAMF8 (SLAM family member 8)
- SP140 (SP140 nuclear body protein)
- SPATA20 (spermatogenesis associated 20)
- SPHK2 (sphingosine kinase 2)
- SPTLC2 (serine palmitoyltransferase long chain base subunit 2)
- SQSTM1 (sequestosome 1)
- STAG3L4 (STAG3 cohesin complex component like 4 (pseudogene))
- TAPT1 (transmembrane anterior posterior transformation 1)
- TBXA2R (thromboxane A2 receptor)
- TCP11L1 (t-complex 11 like 1)
- THAP3 (THAP domain containing 3)
- TNFAIP1 (TNF alpha induced protein 1)
- TRBC1 (T cell receptor beta constant 1)
- TRIM48 (tripartite motif containing 48)
- TSNAXIP1 (translin associated factor X interacting protein 1)
- TSPAN4 (tetraspanin 4)
- TYMP (thymidine phosphorylase)
- UBR4 (ubiquitin protein ligase E3 component n-recognin 4)
- VAMP1 (vesicle associated membrane protein 1)
- VAMP2 (vesicle associated membrane protein 2)
- VDR (vitamin D receptor)
- ZER1 (zyg-11 related cell cycle regulator)
- ZNF609 (zinc finger protein 609)
- ZNF614 (zinc finger protein 614)
- ZNF862 (zinc finger protein 862)

Decreased expression (100):
- ABCC5 (ATP binding cassette subfamily C member 5)
- ACP3 (acid phosphatase 3)
- AGBL5 (AGBL carboxypeptidase 5)
- AIM2 (absent in melanoma 2)
- APOBEC3B (apolipoprotein B mRNA editing enzyme catalytic subunit 3B)
- ARL15 (ARF like GTPase 15)
- ASB13 (ankyrin repeat and SOCS box containing 13)
- BAHD1 (bromo adjacent homology domain containing 1)
- BPNT2 (3'(2'), 5'-bisphosphate nucleotidase 2)
- C5 (complement C5)
- CARF (calcium responsive transcription factor)
- CD37 (CD37 molecule)
- CGREF1 (cell growth regulator with EF-hand domain 1)
- CHST10 (carbohydrate sulfotransferase 10)
- CIC (capicua transcriptional repressor)
- CRIP1 (cysteine rich protein 1)
- DEPTOR (DEP domain containing MTOR interacting protein)
- DNAJB2 (DnaJ heat shock protein family (Hsp40) member B2)
- DPY19L2P2 (DPY19L2 pseudogene 2)
- ERMAP (erythroblast membrane associated protein (Scianna blood group))
- FAAP24 (FA core complex associated protein 24)
- FBXL6 (F-box and leucine rich repeat protein 6)
- FGL2 (fibrinogen like 2)
- FKBP5 (FKBP prolyl isomerase 5)
- FKBPL (FKBP prolyl isomerase like)
- FOSL1 (FOS like 1, AP-1 transcription factor subunit)
- GABPB1-IT1 (GABPB1 intronic transcript)
- GDAP1 (ganglioside induced differentiation associated protein 1)
- GID4 (GID complex subunit 4 homolog)
- GMPPB (GDP-mannose pyrophosphorylase B)
- GNA13 (G protein subunit alpha 13)
- GPR27 (G protein-coupled receptor 27)
- GPR65 (G protein-coupled receptor 65)
- GTF2F2 (general transcription factor IIF subunit 2)
- GTF2I (general transcription factor IIi)
- GTF3C5 (general transcription factor IIIC subunit 5)
- H2AC11 (H2A clustered histone 11)
- HIVEP3 (HIVEP zinc finger 3)
- ID3 (inhibitor of DNA binding 3)
- IGFLR1 (IGF like family receptor 1)
- IMPDH1 (inosine monophosphate dehydrogenase 1)
- INCENP (inner centromere protein)
- ITGB7 (integrin subunit beta 7)
- ITPKB (inositol-trisphosphate 3-kinase B)
- KCNMB3 (potassium calcium-activated channel subfamily M regulatory beta subunit 3)
- KCTD20 (potassium channel tetramerization domain containing 20)
- KPNA5 (karyopherin subunit alpha 5)
- KRI1 (KRI1 homolog)
- LINC00597 (long independently transcribed non-coding RNA 597)
- LOC157562
- MAP3K8 (mitogen-activated protein kinase kinase kinase 8)
- MGAT4A (alpha-1,3-mannosyl-glycoprotein 4-beta-N-acetylglucosaminyltransferase A)
- MINDY3 (MINDY lysine 48 deubiquitinase 3)
- MIR22HG (MIR22 host gene)
- MLH3 (mutL homolog 3)
- MRM1 (mitochondrial rRNA methyltransferase 1)
- MRPL44 (mitochondrial ribosomal protein L44)
- MTERF4 (mitochondrial transcription termination factor 4)
- MTHFD2L (methylenetetrahydrofolate dehydrogenase (NADP+ dependent) 2 like)
- MTNAP1 (mitochondrial nucleoid associated protein 1)
- NAA80 (N-alpha-acetyltransferase 80, NatH catalytic subunit)
- NFKBIL1 (NFKB inhibitor like 1)
- NIPSNAP2 (nipsnap homolog 2)
- OLAH (oleoyl-ACP hydrolase)
- PADI2 (peptidyl arginine deiminase 2)
- PARP16 (poly(ADP-ribose) polymerase family member 16)
- PPFIA4 (PPFI scaffold protein A4)
- PSKH1 (protein serine kinase H1)
- RHBDF2 (rhomboid 5 homolog 2)
- RRAGB (Ras related GTP binding B)
- SALL2 (spalt like transcription factor 2)
- SERGEF (secretion regulating guanine nucleotide exchange factor)
- SGTA (small glutamine rich tetratricopeptide repeat co-chaperone alpha)
- SIRAL2 (SIR2 antiphage like 2)
- SKI (SKI proto-oncogene)
- SLC15A3 (solute carrier family 15 member 3)
- SLC31A2 (solute carrier family 31 member 2)
- SLC38A6 (solute carrier family 38 member 6)
- SOCS6 (suppressor of cytokine signaling 6)
- STEEP1 (STING1 ER exit protein 1)
- STN1 (STN1 subunit of CST complex)
- STX1A (syntaxin 1A)
- TASP1 (taspase 1)
- TCN1 (transcobalamin 1)
- THAP10 (THAP domain containing 10)
- TMEM242 (transmembrane protein 242)
- TNFRSF12A (TNF receptor superfamily member 12A)
- TNFSF9 (TNF superfamily member 9)
- TRPV1 (transient receptor potential cation channel subfamily V member 1)
- TSC22D4 (TSC22 domain family member 4)
- VCPKMT (valosin containing protein lysine methyltransferase)
- WASHC5 (WASH complex subunit 5)
- ZBTB39 (zinc finger and BTB domain containing 39)
- ZC3H3 (zinc finger CCCH-type containing 3)
- ZC4H2 (zinc finger C4H2-type containing)
- ZEB2 (zinc finger E-box binding homeobox 2)
- ZNF701 (zinc finger protein 701)
- ZNF770 (zinc finger protein 770)
- ZNF816 (zinc finger protein 816)
- ZNHIT2 (zinc finger HIT-type containing 2)

Set: sitosterol-2912
